Gene list: Bidirectional Occurs Transposable Setdb1 GSE103410 1
Species: Homo sapiens
Database: Enrichr library RNAseq Automatic GEO Signatures Human
Study: GSE103410
Set type: genes differentially expressed between conditions of a GEO RNA-seq study

Up-regulated or higher (250):
AC096949.1, ADAMTSL3, ADGRL2, AGGF1P2, AL135787.1, ANKRD17, ANKRD50, ARFGEF2, ARHGEF40, ARID2, ARID4A, ARID4B, ASCC3, ASH1L, ATF7IP, ATP10D, ATP11A, BCL9L, BCOR, BDP1, BIVM-ERCC5, BLTP1, BOD1L1, BPTF, BTAF1,
CA2, CA3, CACNA1E, CASP8, CCDC144BP, CEP170, CEP192, CEP350, CHD1, CHD9, CHRNB2, CNR1, CRYBG3, CTC-493P15.2, CTD-2245F17.3, DCN, DDX3X, DDX3Y, DIP2A, DMXL1, DNAJB4, DNAJC13, DOCK8, DPY19L2P3, ELF1,
ELF2, EMSY, EP300, ERCC6, ERV3-1, EXOC7, FAM27D1, FAM27E3, FCHO2, FNBP1P1, FRS2, FRYL, GBP3, GIMAP2, GLCCI1, GPATCH8, HECTD1, HELQ, HERPUD2, HIF1A, HIPK3, HOXA13, HP, ICE1, IFT70B,
ITGAV, ITPR1, ITPR2, ITPRID2, ITSN2, JADE2, JAK2, JMJD1C, JMY, KAT2B, KIAA1328, KLF11, KLF4, KLHL28, KLHL33, KMT2A, KMT2C, KNOP1P1, LEMD3, LRRC37A4P, MAP10, MAP3K1, MASP2, MED12, MED13,
MED13L, MED23, MGAT2, MIER3, MIPOL1, MORC3, MYCBP2, MYSM1, NAB1, NBPF12, NCOA7, NCR3LG1, NFXL1, NRIP1, NUP153, NUP160, OR52K3P, OXR1, PARP4, PCDHB14, PCDHB16, PCDHB8, PCDHB9, PCDHGA6, PEAK1,
PHACTR4, PHIP, PIK3C2A, PIK3R4, PIKFYVE, PKN2, PPFIBP1, PTPRC, RALGAPA1, RANBP2, RAPGEF6, RASA2, RBM12B, REL, REXO1L1P, RFX7, RIC1, RICTOR, RNF19A, RNF213, ROBO1, RP11-1109M24.13, RP11-12A20.6, RP11-244H3.4, RP11-274B21.1,
RP11-449H3.3, RP11-454P7.3, RP11-488L18.4, RP11-536C10.3, RP11-548K12.6, RP11-555K2.2, RP11-717K11.2, RP11-763B22.7, RTCB, RTL5, SAMD9, SATB2, SECISBP2L, SEMA6A, SETD1B, SFMBT2, SHOX2, SLMAP, SMAD4, SMCHD1, SMG1, SMG1P3, SOCS5, SOCS6, SON,
SP3, SPG11, SRCAP, SSBP2, SYNJ1, TANC1, TASOR2, TBC1D8B, TBX20, TENT4B, TET2, TIA1, TNFSF10, TNKS2, TP53BP1, TPBG, TRAPPC10, TSC22D1, TSPYL4, TSTD2, TTC3P1, UBR2, UBR3, UBR5, UTRN,
VCPIP1, VPS13B, VPS13C, WASHC4, WWP1, XRN1, ZBED6, ZBTB11, ZBTB38, ZEB2, ZFC3H1, ZFY, ZIK1, ZNF100, ZNF107, ZNF117, ZNF12, ZNF136, ZNF221, ZNF257, ZNF274, ZNF292, ZNF320, ZNF429, ZNF43,
ZNF439, ZNF440, ZNF493, ZNF528, ZNF549, ZNF551, ZNF558, ZNF561, ZNF567, ZNF577, ZNF606, ZNF610, ZNF614, ZNF627, ZNF658, ZNF658B, ZNF699, ZNF737, ZNF765, ZNF800, ZNF846, ZNF880, ZNF92, ZNF98, ZNF99

Down-regulated or lower (250):
AAMP, AC006011.4, AC104534.3, ACBD6, ADIPOR1, AGT, AL513523.1, AL513523.2, ALYREF, AP1S1, AP2S1, APOC2, APOO, ARF5, ATOX1, ATP6V0E1, ATP6V1F, ATRAID, B4GALT2, BABAM1, BACC1, BANF1, BAX, BBLN, BCL2L12,
BEX3, BOLA3, BSCL2, BSG, BUD23, BUD31, CALR, CAMTA1, CAPZB, CD81, CD99, CDK2AP1, CDK4, CENPV, CFDP1, CHCHD2, CIAO2B, CISD3, CKAP4, CLN6, CLTA, CLTB, COMMD9, COMT, COPRS,
COPS9, COPZ2, COX16, COX5B, COX8A, CPQ, CRELD2, CRTAP, CSTB, CTDNEP1, CUEDC2, CUTA, CYB5A, CYB5R2, DBI, DBNDD1, DDA1, DGUOK, DHRS4L2, DNLZ, DNPH1, DYNLRB1, EBP, EFHD2, EGFL7,
EIF4EBP1, EIF5A, EIF6, EMC4, EMC6, EMC8, ENSA, ERP29, EXOSC1, EXOSC7, FABP5P7, FAM162A, FAM89B, FIS1, FLYWCH2, FSCN1, FTL, GABARAP, GAL, GNG4, GSTM1, GUK1, HAX1, HDGF, HRAS,
HSD17B10, IMPDH1, JTB, KDELR1, KDELR2, LAGE3, LAMTOR5, LMAN2, LRMDA, LSM4, LSM7, MANF, MAPKAPK2, MARCKSL1, MFGE8, MFNG, MGST3, MICOS10, MIEN1, MLF2, MPV17, MRPL21, MRPL41, MRPS21, MT1G,
MTARC1, MTLN, MYL6B, NANS, NBL1, NDUFA2, NDUFAB1, NDUFB3, NEDD8, NENF, NMB, NME4, NOP10, NPC2, NRGN, NT5C3B, NTAN1, NUCB1, OAF, OS9, OST4, P4HB, PARVB, PDE6D, PDIA3,
PDIA5, PFDN2, PLOD3, POLR2F, PPIB, PPIC, PPP1R14B, PPP4C, PRDX1, PRELID1, PRKACA, PRXL2A, PSENEN, PSMA7, PSMB2, PSMC4, PTEN, PYCR1, QPCTL, R3HDM4, RAD23A, RANBP1, RBX1, RITA1, RNASEK,
RNF181, RNF187, RP11-2C24.9, RPIA, RPL26L1, RPN1, RPN2, RPS10-NUDT3, RPS6KB2, RTL8A, S100A8, SAMD1, SARNP, SCAMP3, SCNM1, SDR39U1, SEC61B, SERF2, SETDB1, SH3BGRL3, SLC25A23, SLC25A26, SLC25A39, SLC35B1, SLC39A1,
SLPI, SMCO4, SMS, SMYD3, SNRPC, SNU13, SPG21, SPINT2, SPRYD3, SRM, SRSF9, SSR2, SSU72, TAF10, TAPBP, TAX1BP3, TIMM17B, TIMMDC1, TLE5, TMED3, TMEM120A, TMEM158, TMEM179B, TMEM183A, TMEM214,
TMEM216, TMEM219, TMEM9, TOMM5, TRAPPC2L, TSR3, TUSC2, TXN2, UBE2V1, UGT3A2, UQCR11, UROS, USB1, VAT1, VEGFB, VKORC1, VPS72, XBP1, YBX3, YIPF2, YKT6, ZDHHC16, ZMAT2, ZNF511, ZNHIT1
